Organism: Homo sapiens
Source: Harmonizome dataset LINCS L1000 CMAP Signatures of Differentially Expressed Genes for Small Molecules
Set type: small molecule perturbation
Association: gene-small molecule associations by differential expression of gene following small molecule perturbation
Measurement: gene expression by L1000 assay

Increased expression (28):
1060P11.3, SLC1A3, SFTPB, PLAAT3, PLAAT4, FABP4, TSC22D3, ANOS1, AQP1, APBB2, SFTPC, DDIT4, SCGB1A1, COL10A1, ARHGDIB, SLC38A2, CPM, ITGA3, SCNN1A, PLIN1, RBP4, CA2, SPON1, TXNIP, LIMCH1,
TMT1A, ADIRF, YWHAE

Decreased expression (53):
ABCA8, ABL1, ANPEP, ATF3, CBR3, CCL20, CFLAR, CRYAB, CSRP2, CYBA, CYP1B1, CYTH1, DES, EMP3, ERBIN, FZD7, GDF15, HBEGF, HMOX1, IER3, IFI27, IFIT1, ISG15, JCHAIN, JUN,
KLF4, KLHL41, KRT5, MAP2K3, MARCKSL1, MX1, MYBPC1, MYOT, NQO1, NR4A2, OAS1, PHLDA1, PKIG, PRAME, PTP4A1, RELB, S100A7, SACS, SLN, SYNM, TCIM, TFF3, TIPARP, TUBB2A, UAP1,
UBE2S, YBX3, ZBTB20

Set: BRD-K23875128_Rho kinase inhibitor III [rockout]_HA1E_6.0_h_10.0_um
